LJP005 BT20 3H-geldanamycin-0.12
Homo sapiens, Enrichr library LINCS L1000 Chem Pert

Set type: genes differentially expressed after treatment with a drug or compound
Resource: https://clue.io/

Up-regulated or higher (31):
BAG3, BASP1, COL4A5, CRELD2, DNAJA1, DNAJB1, DNAJB9, EDEM1, FUT8, GUSBP11, HERPUD1, HNRNPL, HSP90B1, HSPA5, HSPA6, HSPH1, HYOU1, IGHD, IGKC, IGKV1-5, IGKV4-1, IGL, IGLJ3, IGLV2-23, IGLV3-19,
IRS2, JMJD6, JUN, NEDD9, SERPINH1, SYT1

Down-regulated or lower (16):
- BGN (biglycan)
- FABP4 (fatty acid binding protein 4)
- GNAI1 (G protein subunit alpha i1)
- QPCT (glutaminyl-peptide cyclotransferase)
- TM4SF1 (transmembrane 4 L six family member 1)
- CD36 (CD36 molecule (CD36 blood group))
- KRT6B (keratin 6B)
- POSTN (periostin)
- HES1 (hes family bHLH transcription factor 1)
- SPRR1B (small proline rich protein 1B)
- CRIP1 (cysteine rich protein 1)
- S100A2 (S100 calcium binding protein A2)
- WASHC4 (WASH complex subunit 4)
- INSIG1 (insulin induced gene 1)
- SERPINE2 (serpin family E member 2)
- ANXA1 (annexin A1)
